# CPC006 H1299 6H-vorinostat-11.1000003815

Organism: Homo sapiens
Source: Enrichr library LINCS L1000 Chem Pert
Set type: genes differentially expressed after treatment with a drug or compound
Resource: https://clue.io/

Up-regulated or higher (160):
PPP1R7, KAT7, CD8B, CTDSP1, CACNB2, EMG1, CTDP1, CPOX, APOA1, HSPA8, KCNQ1, CTNNA1, GRM1, CDC42BPA, NPEPL1, DAG1, ARID4B, CARMIL1, NR2F6, BNIP3, DMTN, PTK2B, TEDC2, GABBR1, LHX1,
CCNA1, CDC25C, LIMCH1, GNAI3, INE1, RREB1, LHCGR, ALDOA, JAG2, ARSD, ADRA1A, EPS8L1, ALDH9A1, SYTL2, ISOC1, CLCA2, GADD45A, COCH, NOTCH1, C1QB, TAFAZZIN, CD4, CXXC1, CRYGB, DKC1,
BTN3A2, OAT, MACF1, ENDOU, COPS8, APOE, NPTN, DDX27, TAF7L, PDIA6, CLEC1B, NRG1, CD1B, TCP10L, RARB, TAF9B, CCDC144A, MELK, GMFB, KERA, NFIB, AKR1C3, DDX52, KIF3B, CPNE6,
DCAF11, ALCAM, CANX, PPP1R14B, DHRS12, RIPOR1, ITGA10, AHCYL2, IL16, NPTX1, HUS1, PROS1, IL1R1, ALDH7A1, AIMP1, PLS1, CAPG, POU3F2, ZNF132, COPS7B, ITGB3, ZNF329, NRXN2, CASQ2, LST1,
ST6GALNAC2, GALR2, DLD, COPZ2, BNC2, PEBP1, DTX2, CDKN2D, PRAMEF11, ABCE1, GBE1, BMP15, FAM182B, CHD4, LAMA3, COL4A3, IDS, RPA1, IGFBP1, RELB, FBXO24, FERMT2, C1QA, KHDRBS3, WSB2,
HSPH1, PRY, AKT1, REEP4, PNLIPRP2, ANK2, MBNL2, H4C6, WNT7A, MCOLN1, DMP1, API5, CYLC1, IGFBP2, ZNF586, FAH, ST3GAL6, KAZN, ZNF287, CREBL2, AURKA, STUM, NALF2, GRK6, FOSL2,
MEAK7, DR1, MARF1, ACSL1, ALDOB, PMPCA, EXOG, PTMA, NPBWR2, KIF18B

Down-regulated or lower (68):
ADGRE5, ARHGAP25, ATG2A, ATP6V0C, ATRAID, ATRX, ATXN7L1, AURKA, B3GAT3, BAD, BCAR3, BCKDK, BCL10, BLK, BLZF1, CCHCR1, CLDN7, CNDP2, CNOT4, CNOT6, COA1, CPSF7, CRB1, CRIPT, CSPG5,
DAXX, DMAC2L, DNAH17, DNAJC9, DOK4, EAF2, FKBP4, FTSJ1, FUBP1, GDI2, GHITM, GPR137, GPR25, HEG1, HLA-DRA, HROB, HTATSF1, IFNA2, JMJD6, LYRM1, MTCL1, NPRL3, NRIP1, NUDT21, NUS1P3,
OR7C1, PCM1, PGRMC1, PRDX6, PRKAR1B, PTPRF, RECK, RFX5, RPP38, SH3BP5, SHB, STAT5B, TNPO2, TPI1, YJU2, ZMIZ1, ZNF821, ZNF83
